# CPD001 MCF7 24H-ifenprodil tartrate-10.0

Organism: Homo sapiens
Source: Enrichr library LINCS L1000 Chem Pert
Set type: genes differentially expressed after treatment with a drug or compound
Resource: https://clue.io/

Up-regulated or higher (46):
- PRX (periaxin)
- APEH (acylaminoacyl-peptide hydrolase)
- ALDH1A3 (aldehyde dehydrogenase 1 family member A3)
- ART3 (ADP-ribosyltransferase 3 (inactive))
- EIF4E (eukaryotic translation initiation factor 4E)
- MPZL1 (myelin protein zero like 1)
- CLEC1B (C-type lectin domain family 1 member B)
- ATXN2L (ataxin 2 like)
- EPB41L1 (erythrocyte membrane protein band 4.1 like 1)
- IL16 (interleukin 16)
- C10orf95 (chromosome 10 open reading frame 95)
- ADA (adenosine deaminase)
- IFT122 (intraflagellar transport 122)
- SNHG20 (small nucleolar RNA host gene 20)
- ARHGEF10 (Rho guanine nucleotide exchange factor 10)
- DIPK2B (divergent protein kinase domain 2B)
- ZKSCAN5 (zinc finger with KRAB and SCAN domains 5)
- CLN8 (CLN8 transmembrane ER and ERGIC protein)
- HCRT (hypocretin neuropeptide precursor)
- ESR1 (estrogen receptor 1)
- DICER1 (dicer 1, ribonuclease III)
- CEP85 (centrosomal protein 85)
- SPP1 (secreted phosphoprotein 1)
- ABCA6 (ATP binding cassette subfamily A member 6)
- ATRAID (all-trans retinoic acid induced differentiation factor)
- SPICE1 (spindle and centriole associated protein 1)
- BNIP3 (BCL2 interacting protein 3)
- CYP1A2 (cytochrome P450 family 1 subfamily A member 2)
- PPP2R5B (protein phosphatase 2 regulatory subunit B'beta)
- CPD (carboxypeptidase D)
- NOL7 (nucleolar protein 7)
- KDR (kinase insert domain receptor)
- ISG20L2 (interferon stimulated exonuclease gene 20 like 2)
- KAT7 (lysine acetyltransferase 7)
- MARS1 (methionyl-tRNA synthetase 1)
- SIGLEC8 (sialic acid binding Ig like lectin 8)
- RABGAP1 (RAB GTPase activating protein 1)
- ACTL7A (actin like 7A)
- KNL1 (kinetochore scaffold 1)
- SHTN1 (shootin 1)
- ASAP2 (ArfGAP with SH3 domain, ankyrin repeat and PH domain 2)
- CRHR2 (corticotropin releasing hormone receptor 2)
- PRMT2 (protein arginine methyltransferase 2)
- DTNB (dystrobrevin beta)
- DYRK1B (dual specificity tyrosine phosphorylation regulated kinase 1B)
- GAS2 (growth arrest specific 2)

Down-regulated or lower (131):
- ABCD1 (ATP binding cassette subfamily D member 1)
- ACAT2 (acetyl-CoA acetyltransferase 2)
- ACRV1 (acrosomal vesicle protein 1)
- ACTC1 (actin alpha cardiac muscle 1)
- ACTG1 (actin gamma 1)
- ADAM5 (ADAM metallopeptidase domain 5 (pseudogene))
- ADM (adrenomedullin)
- ADSS2 (adenylosuccinate synthase 2)
- AGO2 (argonaute RISC catalytic component 2)
- AGPAT1 (1-acylglycerol-3-phosphate O-acyltransferase 1)
- AKAP9 (A-kinase anchoring protein 9)
- ALDH3B1 (aldehyde dehydrogenase 3 family member B1)
- ALOXE3 (arachidonate epidermal lipoxygenase 3)
- ANKRD40 (ankyrin repeat domain 40)
- ANXA11 (annexin A11)
- ANXA7 (annexin A7)
- ARAP2 (ArfGAP with RhoGAP domain, ankyrin repeat and PH domain 2)
- ARHGAP15 (Rho GTPase activating protein 15)
- ARHGAP33 (Rho GTPase activating protein 33)
- ARHGAP35 (Rho GTPase activating protein 35)
- ATF7IP (activating transcription factor 7 interacting protein)
- ATP1B2 (ATPase Na+/K+ transporting subunit beta 2)
- B4GALT1 (beta-1,4-galactosyltransferase 1)
- BACE2 (beta-secretase 2)
- BCLAF1 (BCL2 associated transcription factor 1)
- BEND5 (BEN domain containing 5)
- BLVRA (biliverdin reductase A)
- BRD4 (bromodomain containing 4)
- BTK (Bruton tyrosine kinase)
- C2 (complement C2)
- C2CD5 (C2 calcium dependent domain containing 5)
- CAB39 (calcium binding protein 39)
- CACNB1 (calcium voltage-gated channel auxiliary subunit beta 1)
- CAMK2A (calcium/calmodulin dependent protein kinase II alpha)
- CAMK2B (calcium/calmodulin dependent protein kinase II beta)
- CASP3 (caspase 3)
- CCL5 (C-C motif chemokine ligand 5)
- CD86 (CD86 molecule)
- CDK1 (cyclin dependent kinase 1)
- CDK19 (cyclin dependent kinase 19)
- CEACAM1 (CEA cell adhesion molecule 1)
- CEP83 (centrosomal protein 83)
- CHD3 (chromodomain helicase DNA binding protein 3)
- CHEK1 (checkpoint kinase 1)
- CHI3L1 (chitinase 3 like 1)
- CLDN18 (claudin 18)
- CNOT4 (CCR4-NOT transcription complex subunit 4)
- COASY (Coenzyme A synthase)
- COL1A1 (collagen type I alpha 1 chain)
- COL4A1 (collagen type IV alpha 1 chain)
- CREBBP (CREB binding lysine acetyltransferase)
- CREBZF (CREB/ATF bZIP transcription factor)
- CRLF3 (cytokine receptor like factor 3)
- CROCC (ciliary rootlet coiled-coil, rootletin)
- CSGALNACT2 (chondroitin sulfate N-acetylgalactosaminyltransferase 2)
- CTNNA1 (catenin alpha 1)
- CXCR3 (C-X-C motif chemokine receptor 3)
- CXCR4 (C-X-C motif chemokine receptor 4)
- CYB561 (cytochrome b561)
- CYP4A11 (cytochrome P450 family 4 subfamily A member 11)
- DBP (D-box binding PAR bZIP transcription factor)
- DDX19A (DEAD-box helicase 19A)
- DEPDC5 (DEP domain containing 5, GATOR1 subcomplex subunit)
- DGCR6L (DiGeorge syndrome critical region gene 6 like)
- DHX32 (DEAH-box helicase 32 (putative))
- DHX58 (DExH-box helicase 58)
- DLEC1 (DLEC1 cilia and flagella associated protein)
- DNAJC2 (DnaJ heat shock protein family (Hsp40) member C2)
- DOCK6 (dedicator of cytokinesis 6)
- DSCR4 (Down syndrome critical region 4)
- DSP (desmoplakin)
- DUX1 (double homeobox 1)
- E2F2 (E2F transcription factor 2)
- EBF2 (EBF transcription factor 2)
- EBP (EBP cholestenol delta-isomerase)
- EHD1 (EH domain containing 1)
- EHMT1 (euchromatic histone lysine methyltransferase 1)
- ELK1 (ETS transcription factor ELK1)
- ELK4 (ETS transcription factor ELK4)
- EMC9 (ER membrane protein complex subunit 9)
- EN1 (engrailed homeobox 1)
- EPB41L3 (erythrocyte membrane protein band 4.1 like 3)
- ERAP1 (endoplasmic reticulum aminopeptidase 1)
- ETS2 (ETS proto-oncogene 2, transcription factor)
- EZH1 (enhancer of zeste 1 polycomb repressive complex 2 subunit)
- FAM163A (family with sequence similarity 163 member A)
- FBRS (fibrosin)
- FFAR2 (free fatty acid receptor 2)
- FGFR2 (fibroblast growth factor receptor 2)
- FLNA (filamin A)
- FLT1 (fms related receptor tyrosine kinase 1)
- FUBP1 (far upstream element binding protein 1)
- GART (phosphoribosylglycinamide formyltransferase, phosphoribosylglycinamide synthetase, phosphoribosylaminoimidazole synthetase)
- GAS1 (growth arrest specific 1)
- GDF10 (growth differentiation factor 10)
- GFI1B (growth factor independent 1B transcriptional repressor)
- GK2 (glycerol kinase 2)
- GLUD1 (glutamate dehydrogenase 1)
- GNAS (GNAS complex locus)
- GNL3L (G protein nucleolar 3 like)
- GRN (granulin precursor)
- GTF3C2 (general transcription factor IIIC subunit 2)
- HMGCR (3-hydroxy-3-methylglutaryl-CoA reductase)
- HSPA1A (heat shock protein family A (Hsp70) member 1A)
- INPP1 (inositol polyphosphate-1-phosphatase)
- IPO13 (importin 13)
- KHDC4 (KH domain containing 4, pre-mRNA splicing factor)
- LINC01558 (long intergenic non-protein coding RNA 1558)
- LSR (lipolysis stimulated lipoprotein receptor)
- MAPKAPK5 (MAPK activated protein kinase 5)
- NFE2L2 (NFE2 like bZIP transcription factor 2)
- NUP93 (nucleoporin 93)
- PGAP4 (post-GPI attachment to proteins GalNAc transferase 4)
- PGRMC1 (progesterone receptor membrane component 1)
- PIN1 (peptidylprolyl cis/trans isomerase, NIMA-interacting 1)
- PRB1 (proline rich protein BstNI subfamily 1)
- PRKACA (protein kinase cAMP-activated catalytic subunit alpha)
- PROM1 (prominin 1)
- PSME2 (proteasome activator subunit 2)
- RAI14 (retinoic acid induced 14)
- RALA (RAS like proto-oncogene A)
- RBM15B (RNA binding motif protein 15B)
- RETREG2 (reticulophagy regulator family member 2)
- RXYLT1 (ribitol xylosyltransferase 1)
- SUGCT (succinyl-CoA:glutarate-CoA transferase)
- TPD52L2 (TPD52 like 2)
- UBR5 (ubiquitin protein ligase E3 component n-recognin 5)
- WASHC4 (WASH complex subunit 4)
- WIPF2 (WAS/WASL interacting protein family member 2)
- ZNF274 (zinc finger protein 274)
- ZNF586 (zinc finger protein 586)
